Organism: Homo sapiens
Source: Enrichr library L1000 Kinase and GPCR Perturbations
Set type: genes differentially expressed after knockdown, knockout, mutation or overexpression of the named gene
Resource: https://clue.io/

Up-regulated or higher (300):
CLSTN3, AVPR2, KLF15, MAPKBP1, FICD, CBX6, PCYT1B, COQ6, LUZP4, SLC8A1, MBL1P, SSX7, ABCC5, ERN1, ACVR1B, APOBEC3F, NF1, TAS2R7, KLHL36, DDR1-DT, ZNF506, SYDE1, OR1F2P, TACR2, ZDHHC13,
CSN2, SPP2, CHRND, RTL10, CERK, KREMEN2, FAM174B, REEP2, TTPAL, FOXH1, EIF2B1, PRRG3, GABRR2, CCT8L2, MIER2, MAPK3, BAIAP2L2, RIBC2, PIGQ, GBF1, DGLUCY, SLTM, ZNF276, TFCP2, CEP295,
FAM153A, CSNK1E, EGFL7, ZKSCAN3, GRB10, CA5A, ADAM15, MRPL20, MASP2, SOX21, FBXL8, NAA11, SEZ6L, INE1, PKIG, EXD3, MED15, GMPS, KARS1, CTNS, SULT2A1, ALG12, CST4, UTP14A, VSNL1,
SSX3, EMX1, RAPGEF4, SLC38A6, PDHA2, DNAAF11, PLAAT2, P2RY4, ANAPC10, ARHGEF28, PSMC3IP, PDE8B, CCDC70, H3-3B, SMARCA1, GPR50, PKD1, MTNR1A, PDX1, HPCAL4, GAL3ST4, APLP1, PRR11, SMARCA4, THG1L,
CRTC1, ZNF215, GRIN2A, ADD2, C8A, AMELY, CD40LG, TEX41, STK32B, IRX4, RUFY1, EPHA3, CDC50A, PEX16, CTNNA3, RGS6, MICALL1, IQCK, GTPBP1, CDX1, DNASE1L3, DRG2, STAP1, PPP5C, OR7C1,
COLEC10, CPNE7, NXPH4, GPRIN2, ULK4, ZC3H7B, NPAT, TOB2, TEX13B, DNAH9, PAX1, INSL6, HLA-E, NYX, PSMC5, PCDHB1, BTN2A2, GUCA1A, NTN3, OR2H2, DUSP21, CXCL2, BRF1, TFCP2L1, KCNAB3,
G3BP1, NEU3, TAOK2, NCR1, CIITA, FAM182B, RACK1, CYLC2, ZP2, CCR4, OR6A2, CCZ1, RASAL1, ATXN8OS, COL4A1, MRPS30, TMEM212, TTC27, ESS2, DPF1, PSG11, YIF1B, TAS2R16, GRK1, CCNP,
TPT1, ST8SIA2, IGLV4-60, TCP10L3, CCKAR, LPO, FBXW4P1, TCP11, CHD2, P2RX5, CEP135, ZNF665, OR7A17, HEMK1, OR10H2, NIPAL3, FGF16, SLC25A5, SLC25A30, SNX29, FLT3LG, ZNF408, NEUROD2, GFER, HTR1A,
SLC7A4, NPY4R, HTR4, NKX2-5, IRF2BP1, RARS1, RSPH6A, IL12A, RAB4A, EBNA1BP2, CASP8, LARP6, ULK1, REG1CP, PDAP1, NPFFR1, CDX4, GVINP1, SHTN1, GRM4, GK, ARMC9, CD6, DGCR11, KSR1,
TRPM6, EVX1, TF, MAPK11, GNG13, RPS23, HMGXB3, GALR3, CLDN5, EMC2, LAMA4, GAD2, ASPM, TSNAXIP1, GPER1, POT1, MYG1, RXFP3, BMP8A, ARHGAP22, OPRPN, RIMBP2, CALML3, TNXB, CASP4,
ERN2, BTF3, RRS1, CYP46A1, CD3G, PLAC4, GOLGA8G, KATNIP, CHST5, MC2R, PIEZO1, TDRD12, ANXA2P3, PRDM11, ST7L, PHKG1, KLRG1, ENTR1, NEK3, ACTR10, ANO3, CXCR1, RPS14P3, GPR135, GNL2,
TRMU, NGRN, SSTR3, CYB5B, PDK4, PRRX2, MFSD11, ONECUT2, HES2, TK1, ADGRE5, MAPK8IP3, NTSR2, STXBP5L, MEPE, MAGEA10, DHX30, MMP1, PAX7, SH3GL1, ADAM29, LOC729164, MAP3K10, CST2, HS3ST3B1

Down-regulated or lower (300):
USP9X, ULBP1, YARS2, FES, HTR2A, MSL2, RCOR1, NUP107, PXMP2, ZBTB33, GRK4, ARL3, AVL9, AGTPBP1, P2RY6, TCTN1, MRPS16, CYP2U1, HIF1A, PIKFYVE, TEP1, LOC100130741, CLCN4, RAB14, PPP2R5A,
GPX5, MED18, TP53BP1, ZNF22, KLHL23, ZNF117, MPDZ, RPAP3, MPZL1, PVALB, PLAGL2, HMGN5, HNF4G, MSRB2, C9orf40, ARHGAP1, LNPEP, CEBPB, GRM7, KCNAB2, AZGP1P1, GP1BB, DR1, NKX2-8, CZIB,
PSD4, SLC75A1, FOXP3, AKIP1, VPS13B, CLUL1, THAP1, PAPOLG, NFYA, VSIG10, CD8B, HEXA-AS1, ANGEL2, MEGF9, MUTYH, GSG1, RBM4B, SLC34A1, SLC39A8, FADS3, GLMN, CCNT1, MORN1, SMURF1, EVI5,
ADGRE3, MSC, SLC61A1, RARS2, CUL3, PEX11B, FAM149B1, IFNA10, IPPK, ZNF692, SCP2, DDX28, CA1, MORF4L2, SIK3, PRKAG2, CPS1-IT1, NMBR, FAM204A, RPS7, RABIF, PFKM, SLC25A31, PPA2, BACH1,
CLTB, TBC1D29P, PRKAA2, ELK4, ACOT11, AGT, NR2F6, C1orf50, VPS8, EXOSC4, METTL13, RPL24, DPF2, RUNX1T1, OSGIN2, KIF20B, AGBL5, PSME3IP1, MMRN2, NEU2, C13ORF41, GRIA1, KCNK10, PHF24, PIN1P1,
HDAC3, PDCL, TMEM254, LIG4, GPR107, KPLCE, PUF60, TAAR5, SLC2A10, PSMD12, WIPF1, ADAM7, SPI1, PPIP5K2, GPATCH2, NAA40, MARCKSL1, EPHA7, METTL5, TRAPPC14, WDR77, ICE2, CABYR, CAMK2A, DAO,
MFF, B4GALT7, MS4A2, SLC19A4P, MORC1, TIMP3, CTNNBIP1, GGPS1, EIF4G2, FZD3, RHOBTB2, PLK3, SLC17A7, LINC00474, DDX10, STAT6, ROM1, SAP30L, MRPS31, ZNF484, ATG10, TMOD2, RSU1, PIK3C2G, SCNN1B,
SORT1, HIC1, KMT2D, PKP4, CUL5, FER1L4, ACOT13, TTC39A, SERGEF, IHH, THNSL1, MAPRE1, FTH1P5, SNRPD1, ZNF816, PLA2R1, INPP5B, NPDC1, NRBF2, JAG2, TMEM8B, CCNT2, RRAGB, PGC, SNIP1,
PLOD1, CGGBP1, TDO2, ARHGEF7, CSF2, LOC100506653, KCNJ13, NEDD8, KDM4B, NKAIN1, HIF1AN, FZD4, ERBB2, NAP1L2, BTD, IER2, SNCG, C1orf174, N4BP2L2, RMI1, CREB1, DYNC1H1, TNR, OTULINL, CDC20,
IQCE, SIRT5, FIRRM, CDK13, RXYLT1, BNIP3, RBPMS, PDCD5, GOSR2, MDM4, UBAC1, ADCY10, BAG4, RPS20, APBA3, SLC25A46, N4BP2L1, RAD51D, SBSPON, ZDHHC6, XRCC1, DUSP3, DDR1, SLC29A2, GPAA1,
SCRIB, ETNK1, UBE2D1, ZNF696, LOC284244, F10, CHPF2, GMEB2, RASSF8, MCF2L2, ZSCAN2, CRYGC, ALDH5A1, REL, PGGT1B, TPM3, SNX16, EDDM3A, PEX13, ICMT, MYOZ1, ATXN7L3B, RPL23AP53, STK25, NECTIN1,
ALG6, SDC3, PTGS2, BRS3, KIF25, USP14, PPCS, RHEB, JPT2, AR, TAP2, IER3, SOS2, MTNAP1, STXBP2, WNT8B, FIG4, ANKRD46, IFNAR2, FLJ22184, TTC9, GATA2, GNAL, HIP1, DNMT3L

Set: P2RY6 knockdown 96h HT29
